Organism: Homo sapiens
Source: Harmonizome dataset NIBR DRUG-seq U2OS MoA Box Gene Expression Profiles
Set type: drug perturbation
Association: gene-drug perturbation associations by differential expression of gene following drug perturbation
Measurement: gene expression by RNA-seq

Increased expression (2):
- TAF4B (TATA-box binding protein associated factor 4b)
- INSL4 (insulin like 4)

Decreased expression (1):
- LIMS2 (LIM zinc finger domain containing 2)

Set: AC-35-JA42_10uM
Dose=10uM, Terbutaline, beta2-Adrenoceptor Agonists targeting ADRB2 (Novartis, 5403)
Link: https://pubchem.ncbi.nlm.nih.gov/compound/5403
